Organism: Mus musculus
Source: Enrichr library Microbe Perturbations from GEO
Set type: genes differentially expressed after infection
Resource: http://www.ncbi.nlm.nih.gov/geo/

Up-regulated or higher (227):
1200015M12Rik 1200016E24RIK 3930401B19Rik Acot1 Acsl4 Acta2 Actb Actg1 Actn4 Adam9 Akr1b8 Alox5ap Amd1 Amotl2 Angptl4 Anxa1 Anxa2 Anxa3 Anxa5 Atf4 Atp11a Atp1b1 Atp6v0c B2m BC094435
C3 Ccl6 Ccn2 Cd68 Cdkn1a Cebpb Cebpd Cfl1 Chia1 Chi3l1 Chil3 Ckb Cks1b Clca1 Cldn5 Clec4n Col3a1 Col4a1 Col4a2 Cox6a1 Cp Csrp1 Cstb Ctnnb1 Ctps1
Ctsb Ctsc Ctsd Ctsh Ctsk Ctss Ctsz Cxcl15 Cxcl17 D17H6S56E-5 Dbi Ddost Dnajb1 Dusp1 Dusp6 E430024C06RIK Edn1 Eif4a1 Eif5a Eln Eno1b Erdr1x F2r Fasn Flna
Fn1 Fth1 Ftl1 Gapdh Gclc Gm12481 Gm13363 Gm13430 Gm13889 Gm16374 Gm8225 Gpx4 Gyg1 H2-D1 H2-K1 H2-L H2az1 Hba-a2 Hbb-b1 Hilpda H2ac23 Hlx Hmgcs1 Hmgn2-ps1 Hmox1
Hp Hsd11b1 Hspa1b Hspa5 Hspa8 Icam1 Ifi27l2a Ifitm3 Igfbp2 Il18r1 Il33 Itgb2 Itih4 Kdelr2 Klf2 Klf4 Kpna2 Krt18 Krt19 Krt7 Lcn2 Ldha Lgals1 Lgals3 Lgals3bp
Lgals9 Lilrb4a LOC100048552 LOC100504949 Loxl1 Lpl Lrg1 Ly6c1 Ly6a Lyz2 Manf Mfap4 Mfge8 Mgp Morf4l2 Mt1 Mt2 Muc1 Muc5b Myd88 Myl6 Nme2 Npc2 Npm1 Ear2
P4hb Pcna Pcolce Pde4b Pdia3 Pdpn Pfn1 Pgk1 Phlda1 Pkm Plin2 Plpp1 Pmp22 Ppia Ppib Ppid Prdx1 Psap Psmb7 Ptgs1 Ran Ranbp1 Rbm3 Reg3g Retnla
Rnaset2b Rnh1 Rpl11 Rpl38 Rpl7a Rplp0 Rplp1 Rps15a Rps2 Rps6-ps4 Rpsa S100a11 S100a6 Saa3 Scarb2 Scd1 Scgb1a1 Sec61g Sema3c Serpina3n Sftpa1 Sftpd Sgk1 Slc25a5 Slc26a4
Slc34a2 Slc3a2 Slfn4 Snx7 Socs3 Sparc Spp1 Tagln Tceal9 Hc Tgm2 Tgoln2 Thbs1 Timp1 Tmem176a Tmem176b Tmsb4x Tnfrsf12a Tpm4 Tuba1a Tuba1b Tubb5 Tubb1 Tubb2a Ucp2
Vcp Zbtb16

Down-regulated or lower (373):
Shisa5, Rpl17, Appl2, Baiap2l1, Rps29, Adgre5, Spop, Paip2, Id3, Tppp3, Cd36, LHFP, Tek, Rasip1, Ccni, Ushbp1, Rnase4, Efemp1, Sh3bgrl, Tjp1, Cxcr4, Polr2a, Clec14a, Coro1a, Fau,
Rabac1, H1f0, Eif4a2, Gimap4, Pltp, Lratd2, Rnf167, Ier3, Txnip, Kdr, Rps20, LOC100503721, Fmo1, Pgrmc1, Nr1d1, Flot2, Ugt1a10, Crip2, Cnn3, Mapk3, Hbb-b2, Dpep1, Abca8a, Dcn, Cox4i1,
Ptprb, Mylip, Adgrg6, Higd1c, Myl4, Golga2, Gnai2, Gsn, Ephx1, Mamdc2, Arln, H3f3b, Gas6, Dynlt1a, Rps19, Ehd4, Rpl18a, GM3601, Cat, Postn, Tmt1a2, Sema3g, S100a13, Bmp4, Mb,
Selenbp1, Dgkz, Rpl13, Fkbp8, Ripply3, Cox7a2l, Pdgfa, Ankrd13a, Rps27a, Igkv8-30, Slc39a8, Srsf5, Ypel3, Cdc42bpg, Tmcc2, Cd81, Myh6, Rps10, Rpl14, LOC100505088, Ltbp4, Ces1d, Aplp2, Rps14, Cd24a,
Tnnt2, Tmem205, Ubald2, Lmo2, Adrb1, Rere, Gstm2, Arl3, Pisd-ps1, Rpl28, GM19558, Dpt, Nr1d2, Clic5, Myl7, Fabp5, Ddx5, Thbd, Cav2, Spock2, Gltp, Tcp11l2, Ccl21a, Pkig, Myo18a,
Cyp2f2, Ltb, Rpl13a, Rps7, Tnni3, Nppa, Sox18, Tmbim6, Gm19579, Eva1b, Fmo2, Smpdl3a, Iglc3, Zfp503, H2ac18, Spns2, Gsta4, Lrrc58, Fxyd1, Dcxr, Tcap, H2-Aa, Mknk2, Cyp2e1, Actc1,
Cyp2a5, Ctdspl, Ivns1abp, Rab5a, Rpl27a, Elovl5, Mat2b, Hamp, Eef2, Gabarapl1, Scgb3a2, Btg1, Pdcd4, Cebpa, Prx, Atp5pf, Chchd10, Ap1m1, Rps13, Cyp1a1, Irx3, Gm4076, Rpl39-ps1, Tns1, Tef,
Osbpl2, Adh1, Cyb5a, Tmem50a, Gm10268, Dbp, Hmgb1, Pcolce2, Myh14, Selenok, Igkv6-23, Rps27rt, Cd79b, Tns2, Inppl1, Ero1a, Fgf1, Grem2, Aplnr, Sumo1, Tmt1a3, Rps24, Adgrf5, Snhg8, Mgst1,
H1f2, S100a16, Igfbp6, Fam193b, Apoe, H2bc4, Stard10, Ca3, Rnf145, Ptp4a3, Tacc2, Gimap8, Acvrl1, Bex2, Cyp2s1, Cyp4b1, Clstn1, Eif3f, Camk2n1, Tmcc3, Mup7, Calcrl, Ddx17, Nherf2, Herpud1,
Neat1, Tmem204, Tnn, Pcbp2, Dynlrb2, Enpep, Por, Olfml3, Scgb3a1, Scnn1a, Stk4, Aldh1a1, Rgs2, Bmp6, Npepl1, Alas1, Arpc3, Stard8, Rps11, Myzap, Map7d1, Ctdsp1, Zfp36l1, Bnip3, Gm10269,
Abca1, Rpl19, Tspan13, Wfdc2, Inmt, Crip1, Plvap, Cyp2b10, Prdx6, Jund, Tmt1a, Map1lc3b, Rps4x, Cd52, Rpl10, Fhl1, Lyve1, Rpl36a, Tbx2, Nptn, Dazap2, AU020206, Smim14, Zfyve21, Uqcrh,
Rps28, Cdh1, Selenow, Timp2, Rpl34, Rpl21, Srebf1, Cpm, Pdzd2, Cavin2, Tnnc1, Scd2, Igfbp5, Igfbp4, Cytip, Tmem212, Gstm1, Ptms, Iglc2, Gpm6a, Ldhb, Heca, Gm12191, Arhgef1, H2bc22,
Tst, Jup, Hopx, Cfd, Myh7, Rpl9, Smad6, Rps23, Ackr5, Rnf215, Ramp2, Gm10335, Sln, Sparcl1, Pon1, Ogn, Tspan7, Kit, Rps21, Klhl26, Cav1, Tmem100, Rpl26, Rpl37rt, Bpifa1,
Aldh1a7, Aox3, Rpl35a, Abhd14b, Cirbp, Septin4, H3f5, Selenop, Fnbp1l, Bri3, Rbp4, C78339, Limd2, Slc23a2, Pcdh1, BC028528, Hes1, Gucy1b1, Itga8, Emp2, Aqp1, Alb, Cbr2, Rgl2, Ndufa6,
Tmbim1, Gprc5a, Eef1b2, Bag1, Rpl17-ps10, Plpp3, Bnip3l, Rpl22, Kdelr1, Fendrr, Tspan4, Atp2a2, Laptm4b, Map1lc3a, Cadm1, Vamp8, Rps8, H2-Eb1, Cd79a, Gm6402, Lbh, Pde5a, Tprg1l

Set: Nippostrongylus brasiliensis_mouse_lung_GDS2024_microbe:139
Study: GDS2024
